Organism: Homo sapiens
Source: Enrichr library TF-LOF Expression from GEO (part 1 of 2)
Set type: genes differentially expressed after knockdown, knockout, mutation or overexpression of the named gene
Resource: http://www.ncbi.nlm.nih.gov/geo/

Up-regulated or higher (5414):
2410015M20RIK, 4833423E24RIK, 6430571L13RIK, 8030462N17RIK, 9430020K01RIK, A4GNT, A730017C20RIK, AA619741, AAAS, AAMDC, AAMP, AAR2, AASDH, ABCB7, ABCB8, ABCC10, ABCC5, ABCC6, ABCF2, ABHD10, ABHD11, ABHD12, ABHD14A, ABHD14B, ABHD16A,
ABHD17A, ABHD2, ABHD3, ABI1, ABI2, ABITRAM, ABLIM1, ABRACL, ABRAXAS1, ABRAXAS2, ABT1, ABTB3, ACAA1, ACACA, ACAD11, ACAD8, ACADL, ACAT1, ACBD5, ACLY, ACNAT1, ACO1, ACOT13, ACOT8, ACOX1,
ACOX2, ACP1, ACSF2, ACSL1, ACSS2, ACTB, ACTBP9, ACTMAP, ACTR1A, ACTR3, ACTR5, ACVR1B, ACVR2A, ADAM10, ADAM17, ADAM19, ADAM1A, ADAM23, ADAM28, ADAM8, ADAM9, ADAMTS1, ADAMTS2, ADAMTS3, ADAMTS6,
ADAMTS8, ADAMTSL1, ADAMTSL3, ADAP1, ADAT1, ADCY1, ADCY10P1, ADD1, ADD3, ADGRD1, ADGRE1, ADGRF5, ADGRG6, ADGRL3, ADGRV1, ADH5, ADI1, ADPRHL1, ADPRS, ADRB2, ADSL, AEBP2, AEN, AFAP1L1, AFDN-DT,
AFF4, AFG2A, AFP, AGA, AGAP1, AGAP11, AGBL5, AGFG1, AGGF1, AGK, AGO1, AGO2, AGPAT1, AGPAT4, AGPAT5, AGPS, AGTPBP1, AHCYL2, AHI1, AHSA2P, AIF1L, AIFM1, AIFM2, AIG1, AIRIM,
AJUBA, AK2, AK3, AK5, AKAP1, AKAP12, AKAP13, AKAP8L, AKIP1, AKIRIN1, AKIRIN2, AKR1C1, AKR1C2, AKR1C3, AKT2, AKT3, AKTIP, ALAD, ALAS1, ALDH18A1, ALDH1L1, ALDH5A1, ALDH6A1, ALDH7A1, ALDOA,
ALDOB, ALG10, ALG2, ALG5, ALKBH3, ALKBH5, ALKBH7, ALKBH8, ALMS1, ALOX5, ALPK1, ALPK2, ALS2, AMACR, AMDHD2, AMIGO1, AMMECR1, AMMECR1L, AMN1, AMOTL1, AMPD2, AMPH, ANAPC1, ANAPC13, ANAPC4,
ANAPC5, ANAPC7, ANGEL1, ANGEL2, ANGPTL3, ANK1, ANKFY1, ANKH, ANKHD1, ANKHD1-EIF4EBP3, ANKRA2, ANKRD12, ANKRD13A, ANKRD13B, ANKRD13C, ANKRD13C-DT, ANKRD16, ANKRD27, ANKRD37, ANKRD40, ANKRD44, ANKRD46, ANKRD50, ANKRD52, ANKRD54,
ANKRD9, ANKS1A, ANKS1B, ANKZF1, ANO2, ANOS1, ANP32E, ANTKMT, ANTXR1, ANTXR2, ANXA2, ANXA2P2, ANXA7, AOC2, AOPEP, AP1G1, AP1M1, AP1S2, AP2A1, AP2A2, AP3D1, AP3M1, AP4B1, AP5M1, AP5Z1,
APAF1, APBA1, APBA2, APBB2, APEH, APEX1, APH1B, API5, APIP, APLP2, APMAP, APOBEC3B, APOBEC3C, APOL1, APOL2, APOO, APOOL, APPL1, APTX, AQP1, AQP3, AR, ARB2A, AREG, AREL1,
ARF1, ARF3, ARF6, ARFGAP2, ARFGEF2, ARFGEF3, ARHGAP1, ARHGAP10, ARHGAP18, ARHGAP26, ARHGAP28, ARHGAP31, ARHGAP35, ARHGAP39, ARHGAP5, ARHGAP9, ARHGDIA, ARHGEF12, ARHGEF18, ARHGEF19, ARHGEF28, ARHGEF3, ARHGEF39, ARHGEF4, ARHGEF40,
ARHGEF7, ARID3B, ARID5B, ARIH2, ARK2C, ARL10, ARL13B, ARL14, ARL14EP, ARL17A, ARL2BP, ARL4A, ARL5A, ARL5B, ARL6, ARL6IP6, ARL8A, ARL8B, ARLN, ARMC1, ARMC10, ARMC2, ARMC8, ARMC9, ARMCX1,
ARMCX3, ARMCX5, ARMCX6, ARNT, ARPC2, ARPC3, ARPC5, ARPC5L, ARRB1, ARRDC4, ARV1, ASAH1, ASAH2B, ASAP1, ASAP2, ASB1, ASB13, ASB6, ASCC1, ASF1B, ASH2L, ASNSD1, ASPH, ASPM, ASRGL1,
ASTE1, ASTL, ASTN1, ASTN2, ASXL1, ASXL2, ATAD2, ATAD3B, ATAT1, ATE1, ATF1, ATF7, ATG10, ATG12, ATG13, ATG16L1, ATG3, ATG4C, ATG4D, ATIC, ATL1, ATL2, ATL3, ATM, ATN1,
ATOH8, ATP10D, ATP11A, ATP13A1, ATP1A3, ATP23, ATP2A3, ATP2C1, ATP5F1D, ATP5IF1, ATP5MC2, ATP5MC2P1, ATP5MG, ATP5MGL, ATP5MK, ATP5PD, ATP6AP1, ATP6V0A1, ATP6V0A2, ATP6V0C, ATP6V0D1, ATP6V1C2, ATP8A2, ATP8B2, ATP9B,
ATPAF1, ATPSCKMT, ATR, ATRIP, ATRN, ATXN1, ATXN7L3, ATXN7L3B, AUH, AUP1, AUTS2, AVL9, AW554918, AZI2, AZIN1, B2M, B3GALNT1, B3GALNT2, B3GNT2, B3GNT3, B4GALT1, B4GALT3, B4GALT4, B4GALT5, B4GALT6,
B9D1, B9D2, BABAM2, BACC1, BACE2, BACH2, BAG6, BAIAP2, BAIAP2L1, BANF1, BANP, BATF2, BAZ1B, BBIP1, BBLN, BBOF1, BBS1, BBS12, BBS2, BBS9, BBX, BC022960, BCAN, BCAP29, BCAS4,
BCAT1, BCCIP, BCHE, BCL10, BCL11A, BCL2A1, BCL2L1, BCL2L11, BCL2L13, BCL6, BCL7C, BCL9L, BCOR, BDH2, BDNF, BECN1, BEGAIN, BET1L, BEX5, BFAR, BHLHE41, BICD2, BICDL2, BID, BIN1,
BIRC5, BLOC1S4, BLOC1S5, BLOC1S6, BLTP3A, BMAL1, BMERB1, BMP1, BMP2, BMP2K, BMPR1B, BNC2, BNIP1, BNIP2, BNIP3L, BOD1, BOD1L1, BOLA1, BOP1, BORA, BPNT2, BRAF, BRAP, BRCA1, BRCA2,
BRCC3, BRD10, BRD2, BRD3, BRD3OS, BRD9, BRF2, BRIP1, BRK1, BRMS1L, BROX, BRPF3, BRWD3, BSDC1, BSX, BTBD10, BTBD2, BTBD3, BTBD8, BTBD9, BTD, BTF3, BTF3L4, BTG3, BTG4,
BTN2A1, BTN3A1, BTN3A2, BTN3A3, BTNL9, BTRC, BUD23, C11orf71, C12orf43, C12orf57, C12orf60, C12orf76, C130074G19RIK, C130079G13RIK, C14orf132, C14orf93, C17orf58, C18ORF21, C18orf32, C18orf54, C19orf12, C19orf25, C19orf48P, C19orf53, C1GALT1,
C1orf122, C1orf198, C1orf216, C1orf52, C1orf53, C1orf54, C1orf74, C1RL, C21orf91, C22orf46P, C2CD4C, C2orf76, C3AR1, C3orf38, C3orf62, C4A, C4orf46, C5orf24, C5orf34, C5orf63, C6orf120, C6ORF50, C6orf62, C7orf25, C8orf33,
C8orf76, C8orf82, C9orf40, C9orf78, CA13, CA2, CA5BP1, CAB39L, CABIN1, CABYR, CACNA2D1, CACNA2D4, CACNB3, CACUL1, CADM1, CADM3, CADM4, CAHM, CALB2, CALCOCO1, CALCOCO2, CALML4, CALR, CALU, CAMK2D,
CAMK2G, CAMK2N1, CAMK2N2, CAMKK1, CAMKMT, CAMSAP1, CAMTA1, CAMTA2, CAND1, CANT1, CANX, CAP2, CAPN2, CAPRIN1, CARD6, CARHSP1, CARM1, CARNMT1, CARS2, CASK, CASP10, CASP2, CASP7, CASP8AP2, CAST,
CATSPERG, CATSPERT, CAVIN1, CAVIN2, CBFA2T2, CBFB, CBL, CBLB, CBLL1, CBR3-AS1, CBX2, CBX4, CBX5, CBX6, CBX8, CC2D2A, CCAR1, CCAR2, CCBE1, CCDC102B, CCDC117, CCDC127, CCDC137, CCDC138, CCDC142,
CCDC148, CCDC167, CCDC169, CCDC18, CCDC22, CCDC28A, CCDC28B, CCDC40, CCDC43, CCDC51, CCDC6, CCDC62, CCDC69, CCDC71L, CCDC77, CCDC85A, CCDC88A, CCDC93, CCDC97, CCDST, CCK, CCL3, CCM2, CCN1, CCND2,
CCNDBP1, CCNE2, CCNG1, CCNG2, CCNI, CCNJ, CCNJL, CCNK, CCNQ, CCNY, CCP110, CCPG1, CCRL2, CCSAP, CCSER2, CCT4, CCT5, CCT8, CD109, CD163, CD164, CD177, CD200, CD276, CD320,
CD3D, CD40, CD44, CD47, CD52, CDADC1, CDC14B, CDC23, CDC25A, CDC26, CDC27, CDC42, CDC42EP3, CDC42SE2, CDC50A, CDC5L, CDC7, CDC73, CDCA4, CDCP1, CDH10, CDH24, CDH4, CDIP1, CDK1,
CDK11A, CDK12, CDK13, CDK16, CDK19, CDK5RAP2, CDK6, CDK8, CDKN1A, CDKN2AIP, CDKN3, CDR2, CDRT4, CDS1, CDS2, CELF1, CELSR3, CEMIP2, CENATAC, CEND1, CENPB, CENPF, CENPH, CENPN, CENPO,
CENPQ, CENPS, CENPU, CEP128, CEP162, CEP164, CEP170B, CEP20, CEP41, CEP43, CEP44, CEP63, CEP68, CEP76, CEP89, CEP97, CEPT1, CERCAM, CERK, CERS2, CERS5, CERS6, CES1, CES2, CES3,
CFAP20DC, CFAP263, CFAP300, CFAP58, CFAP68, CFAP69, CFAP95, CFD, CFDP1, CFHR1, CFL1, CFL2, CFLAR, CGGBP1, CGN, CGNL1, CHAC2, CHAF1A, CHCHD3, CHCHD5, CHCHD7, CHD1L, CHD2, CHD3, CHD9,
CHEK1, CHFR, CHIC1, CHIC2, CHLSN, CHMP3, CHMP4A, CHMP4B, CHMP5, CHMP6, CHN1, CHORDC1, CHPT1, CHRAC1, CHRNA5, CHRNA9, CHST12, CHST7, CHSY3, CHTF18, CHURC1, CIAO2A, CIAO2B, CIAPIN1, CIC,
CINP, CIP2A, CIPC, CISD1, CISH, CITED2, CKAP2, CKAP5, CKLF, CLASP1, CLASP2, CLBA1, CLCA3P, CLCA4, CLCN4, CLDN1, CLDND1, CLEC11A, CLEC16A, CLIC5, CLIP3, CLMN, CLN3, CLN8, CLNS1A,
CLOCK, CLPB, CLPTM1, CLPX, CLSTN2, CLTA, CLU, CLUH, CMC4, CMIP, CMTM3, CMTM6, CMTM7, CMTM8, CNBD2, CNBP, CNDP2, CNEP1R1, CNIH3, CNIH4, CNKSR3, CNN1, CNNM4, CNOT11, CNOT6,
CNOT7, CNOT8, CNOT9, CNPY2, CNST, CNTN3, CNTNAP1, COA4, COA5, COA7, COA8, COG3, COG4, COG7, COL11A1, COL12A1, COL13A1, COL1A1, COL22A1, COL23A1, COL27A1, COL3A1, COL4A1, COL4A5, COL5A1,
COL5A2, COL6A1, COL8A1, COMMD1, COMMD2, COMMD4, COMMD9, COMT, COP1, COPE, COPG2, COPS7B, COPS8, COPS9, COPZ1, COPZ2, COQ10B, COQ2, COQ3, COQ4, COQ5, COQ6, COQ7, COQ8B, CORO2B,
COX10, COX11, COX14, COX15, COX16, COX18, COX5B, COX7A2P2, COX7BP1, COX7C, COX7CP1, COXFA4, CPA4, CPD, CPEB1, CPEB3, CPED1, CPNE1, CPNE9, CPPED1, CPSF2, CPSF3, CPSF7, CRACR2B, CRADD,
CREB1, CREB3, CREB3L1, CREB3L2, CREB3L4, CREB5, CRELD2, CREM, CRIM1, CRIPT, CRKL, CRLF2, CRLF3, CRLS1, CROT, CRTAP, CRY1, CRY2, CRYAB, CRYZL1, CSDE1, CSE1L, CSF1, CSKMT, CSMD1,
CSMD3, CSNK1A1, CSNK1D, CSNK1E, CSNK1G1, CSNK1G3, CSNK2A1, CSNK2A2, CSRNP1, CSRNP2, CSRP3, CSTF2, CSTF2T, CTAG1A, CTBP1, CTBP2, CTBS, CTDSPL2, CTNNA1, CTNNBL1, CTNND1, CTNS, CTSB, CTSC, CTSW,
CTSZ, CUEDC1, CUL1, CUL4B, CUL9, CUTA, CUTC, CUX1, CUZD1, CWF19L1, CX3CR1, CXADR, CXCL1, CXXC1, CYB561A3, CYB561D1, CYB561D2, CYB5R4, CYBRD1, CYCS, CYFIP1, CYFIP2, CYLD, CYP24A1, CYP2A7P1,
CYP2D6, CYP2J12, CYP2J2, CYP2U1, CYP39A1, CYP4F11, CYP4V2, CYP51A1P2, CYREN, CYRIB, CYS1, CYSTM1, CYTH2, D17WSU92E, DAAM1, DAAM2, DACH1, DACT1, DAGLB, DALRD3, DANCR, DAP3, DAW1, DAZAP2, DBF4,
DBP, DCAF1, DCAF12, DCAF15, DCAF16, DCAF4, DCAF5, DCAF6, DCAF7, DCAKD, DCBLD1, DCBLD2, DCHS2, DCLK1, DCLRE1A, DCLRE1B, DCLRE1C, DCP1A, DCP2, DCPS, DCTD, DCTN1, DCTN4, DCTN5, DCUN1D1,
DCUN1D3, DCUN1D4, DCUN1D5, DDAH1, DDAH2, DDB1, DDIAS, DDOST, DDR1, DDX10, DDX11, DDX17, DDX19B, DDX20, DDX23, DDX31, DDX43, DDX46, DDX47, DDX49, DDX52, DDX54, DDX56, DDX59, DEDD,
DEF6, DEF8, DEFB108A, DELE1, DENND10, DENND11, DENND1A, DENND1B, DENND2C, DENND3, DENND4C, DENND5A, DENND5B, DENND6A, DENR, DEPDC1, DEPP1, DERA, DERL1, DESI1, DESI2, DET1, DFFA, DFFB, DGAT2,
DGCR12, DGCR8, DGKI, DGUOK, DHDDS, DHPS, DHRS1, DHRS11, DHRS7, DHRS9, DHX29, DHX32, DHX33, DHX37, DHX40, DHX57, DHX9, DIABLO, DIAPH1, DICER1, DIDO1, DIMT1, DIO2, DIP2A, DIP2B,
DIPK1A, DIS3L2, DISP2, DIXDC1, DKC1, DKFZP434J0226, DKFZP667F0711, DKK1, DKK3, DLC1, DLEU7, DLG3, DLX6-AS1, DMAC2, DMAP1, DMKN, DMRT1, DMWD, DMXL2, DNAAF11, DNAAF2, DNAAF3, DNAAF4, DNAAF5, DNAH5,
DNAH7, DNAI3, DNAJA2, DNAJA4, DNAJB12, DNAJB14, DNAJB6, DNAJC1, DNAJC10, DNAJC11, DNAJC13, DNAJC14, DNAJC15, DNAJC16, DNAJC21, DNAJC22, DNAJC25, DNAJC4, DNAJC6, DNAJC8, DNAL1, DNASE1, DNASE2, DND1, DNER,
DNLZ, DNM3, DNMBP, DNTTIP1, DOCK1, DOCK11, DOCK5, DOCK7, DOK4, DOK5, DONSON, DOP1B, DOT1L, DOXL2, DPCD, DPH5, DPM2, DPM3, DPP3, DPY19L2, DPY19L3, DPY19L4, DPY30, DPYSL4, DQX1,
DR1, DRAM1, DRAM2, DRAXIN, DRC3, DRC8, DROSHA, DSC2, DSCAM, DSEL, DSG1B, DSN1, DST, DTD1, DTL, DTNBP1, DTWD1, DTX2P1-UPK3BP1-PMS2P11, DTX3, DTX3L, DTX4, DUS1L, DUS4L, DUSP18, DUSP22,
DUSP28, DUSP7, DUXAP9, DYNC1I1, DYNC1LI1, DYNLL2, DYNLT2, DYRK1A, DYRK4, DYSF, DZIP1, DZIP3, E2F3, E2F4, E2F5, E2F7, EARS2, EBF3, EBI3, EBPL, ECHDC1, ECI2, ECPAS, EDA2R, EDC3,
EDN1, EDRF1, EED, EEF1A2, EEFSEC, EEPD1, EFCAB11, EFCAB7, EFHC1, EFL1, EFNA5, EFR3A, EFTUD2, EGFL8, EGFLAM, EGFR, EGLN1, EGLN2, EGR1, EHBP1, EHD1, EHD3, EI24, EID2, EID2B,
EID3, EIF1, EIF2A, EIF2AK1, EIF2B5, EIF2S2, EIF2S3, EIF3B, EIF3G, EIF3J, EIF3K, EIF3L, EIF4B, EIF4E1B, EIF4E2, EIF4EBP2, EIF4G2, EIF4G3, EIF5, EIF5A, EIF5A2, EIPR1, ELAC1, ELAPOR1, ELAPOR2,
ELAVL2, ELFN1, ELK3, ELK4, ELL2, ELMO2, ELMOD1, ELMOD2, ELOA, ELOB, ELOVL1, ELOVL4, ELOVL6, ELOVL7, ELP1, ELP3, ELP5, EMC1, EMC3, EMC4, EMC7, EMC8, EME1, EMILIN2, EML4,
EML6, EMP2, EMSY, ENAH, ENC1, ENDOD1, ENDOV, ENO1, ENO3, ENO4, ENOPH1, ENOX2, ENPP2, ENPP7, ENSA, ENTPD4, ENTPD7, ENTR1, EOGT, EP400, EP400P1, EPB4.1L5, EPB41L3, EPB41L4A, EPB41L4A-AS1,
EPB41L4B, EPC1, EPC2, EPG5, EPHA4, EPHA6, EPHB1, EPM2AIP1, EPOR, EPS15, EPS8L1, ERAP1, ERC1, ERCC1, ERCC4, ERCC6L, EREG, ERGIC1, ERGIC3, ERI1, ERI2, ERI3, ERLIN2, ERN1, ERO1A,
ERP29, ERP44, ERRFI1, ERVMER34-1, ESCO2, ESD, ESS2, ESYT2, ETF1, ETFDH, ETNK1, ETV3, EVI2B, EXD2, EXOC1, EXOC2, EXOC3, EXOC5, EXOC6, EXOC8, EXOG, EXOSC10, EXOSC3, EXOSC4, EXOSC5,
EXOSC8, EXPH5, EXTL3, EYA3, EZH1, F11R, F2RL1, F2RL2, FADS1, FADS3, FAF2, FAHD2A, FAHD2CP, FAM110B, FAM114A1, FAM114A2, FAM117A, FAM120AOS, FAM120B, FAM131A, FAM133A, FAM135A, FAM13B, FAM149B1, FAM156B,
FAM161B, FAM162A, FAM168B, FAM169A, FAM174A, FAM177A1, FAM199X, FAM216A, FAM219A, FAM219B, FAM220A, FAM222A, FAM222B, FAM234A, FAM241A, FAM241B, FAM53C, FAM66D, FAM76A, FAM76B, FAM78A, FAM78B, FAM81B, FAM86B1, FAM89B,
FAN1, FANCB, FANCD2, FANCE, FANCF, FANCL, FANCM, FANK1, FAP, FAR2, FARSB, FAS, FASN, FASTK, FASTKD2, FASTKD4, FBH1, FBL, FBN1, FBN2, FBXL18, FBXL19, FBXL2, FBXL20, FBXL4,
FBXL5, FBXL7, FBXO10, FBXO11, FBXO16, FBXO22, FBXO3, FBXO31, FBXO33, FBXO4, FBXO42, FBXO46, FBXO8, FBXO9, FBXW10, FBXW4, FBXW9, FCHO2, FCMR, FCRLB, FDX2, FDXR, FEM1A, FEM1B, FER,
FERMT2, FGD5, FGF1, FGF14-AS2, FGF5, FGFR1, FGFR3, FGFRL1, FGR, FHIP1B, FHIP2A, FHL1, FHOD1, FIBCD1, FICD, FIGNL1, FIMP1, FIRRM, FIS1, FITM2, FJX1, FKBP14, FKBP1A, FKBP7, FKBPL,
FKTN, FLAD1, FLCN, FLII, FLJ22536, FLJ37786, FLJ42351, FLJ44790, FLNA, FLNB, FLOT1, FLRT3, FLVCR1, FMN1, FMNL2, FMNL3, FMR1, FN1, FNBP4, FNDC3B, FNDC5, FNIP1, FOLR1, FOSL2, FOXD1,
FOXF2, FOXK2, FOXN2, FOXN3, FOXO3, FOXO6, FOXP1, FOXP2, FOXRED1, FPGT, FRAS1, FRAT2, FRG1BP, FRMD4A, FRMD4B, FRS2, FSAF1, FST, FSTL1, FTH1P5, FTL, FTO, FTSJ1, FUBP3, FUCA1,
FUCA2, FUNDC1, FUS, FUT9, FXR1, FXYD5, FYCO1, FYRD1, FZD3, FZD5, FZR1, G2E3, G3BP2, G6PC3, GABARAPL1, GABARAPL2, GABARAPL3, GABPB1-AS1, GABPB1-IT1, GABRA1, GABRA3, GABRB3, GAD1, GAK, GALNS,
GALNT1, GALNT10, GALNT12, GALNT13, GALNT14, GALNT2, GALNT7, GALP, GAMT, GAN, GANAB, GAPVD1, GAREM1, GART, GAS1, GAS2L1, GAS5, GASK1B, GATA2, GATA3, GATAD2A, GBA2, GCC1, GCFC2, GCLM,
GCM2, GCNA, GCNT2, GCOM1, GCSH, GDAP1, GDAP2, GDE1, GDF11, GDPD1, GEMIN6, GEMIN7, GEN1, GFM1, GFM2, GFOD2, GFPT1, GFPT2, GFUS, GGA1, GGA2, GGCX, GHITM, GHR, GID4,
GID8, GIGYF2, GIMAP2, GIN1, GINS1, GINS2, GINS3, GINS4, GIPC3, GIT2, GJB3, GK, GK5, GKAP1, GLB1L, GLCCI1, GLCE, GLG1, GLI1, GLIDR, GLOD4, GLRX3, GLRX5, GLS, GLT8D2,
GLTP, GLUD2, GLYR1, GM11818, GM2A, GM4862, GM4871, GM4952, GM550, GM94, GMCL2, GMDS, GMEB1, GMNN, GMPPB, GMPR2, GMPS, GNA11, GNA12, GNA13, GNAI1, GNAQ, GNAS, GNB1, GNB1L,
GNB4, GNG2, GNGT1, GNGT2, GNL1, GNPDA2, GNPNAT1, GNPTAB, GNPTG, GNS, GOLGA2, GOLGA8H, GOLM1, GOLPH3, GOLPH3L, GOLT1B, GOPC, GORASP1, GORASP2, GOSR1, GOSR2, GOT1, GP9, GPAM, GPANK1,
GPAT3, GPATCH1, GPATCH11, GPATCH2, GPATCH2L, GPATCH4, GPD2, GPM6B, GPN2, GPN3, GPR107, GPR108, GPR137, GPR137C, GPR153, GPR176, GPR3, GPR39, GPR63, GPR83, GPR87, GPRASP2, GPRC5A, GPRIN1, GPS2,
GPSM1, GPX3, GPX7, GPX8, GRAMD1C, GRAMD4, GRB10, GRB2, GREB1, GRHL1, GRID2, GRIK1, GRP, GRPEL1, GRPEL2, GSEC, GSK3B, GSKIP, GSR, GSS, GSTCD, GSTK1, GSTM1, GSTM2, GSTM3,
GSTO2, GSTZ1, GSX1, GTF2A1, GTF2E1, GTF2H5, GTF2I, GTF3A, GTF3C1, GTF3C2, GTF3C3, GTF3C4, GTF3C6, GTPBP1, GTPBP2, GTPBP8, GUCY1A2, GUF1, GUSBP1, GXYLT1, GYG1, GZF1, H2-M10.5, H2AX, H2AZ2,
H2BC11, H2BC4, H2BW2, H4C15, H6PD, HABP4, HACD2, HACD3, HACD4, HACL1, HADHA, HADHB, HAGLR, HAPLN1, HAPSTR1, HARBI1, HARS2, HAS2, HASPIN, HAUS1, HAUS2, HAUS3, HAUS6, HBEGF, HBS1L,
HCCS, HCFC1R1, HCG18, HCG_39912, HCN2, HDAC6, HDAC9, HDGF, HDGFL3, HDLBP, HEATR1, HEATR3, HEATR5B, HECTD1, HECTD2, HECTD3, HECW1, HEG1, HELLS, HELZ2, HEMK1, HEMK2, HENMT1, HERC4, HEY1,
HGS, HGSNAT, HHCM, HIBADH, HIBCH, HIC2, HIF1AN, HIGD1A, HIKESHI, HIP1, HIP1R, HIPK1, HIPK2, HIPK3, HIVEP2, HKDC1, HLA-C, HM13, HMG20A, HMG20B, HMGA1, HMGA2, HMGB1, HMGB2, HMGB3,
HMGB3P1, HMGCS1, HMGN4, HMGXB3, HMMR, HNRNPA2B1, HNRNPA3, HNRNPC, HNRNPD, HNRNPDL, HNRNPH1, HNRNPH3, HNRNPR, HNRNPU, HNRNPUL2, HNRPA3, HOMER3, HOTAIRM1, HOXA1, HOXA10, HOXA5, HOXA7, HOXB2, HOXB8, HOXC13,
HOXC8, HOXD-AS2, HOXD10, HOXD8, HP1BP3, HPF1, HPS3, HPS4, HRH1, HROB, HS2ST1, HS3ST4, HS6ST2, HSBP1, HSD17B1, HSD17B7, HSD17B8, HSDL2, HSF2, HSP90AA1, HSP90AB1, HSPA14, HSPA4, HSPB3, HTATIP2,
HTR7P1, HTRA2, HUS1, HYAL3, HYCC1, HYCC2, HYPK, IAH1, IARS2, IBA57, IBTK, ICA1L, ICE1, ICE2, ID1, ID3, ID4, IDI1, IDNK, IDO2, IDS, IER3IP1, IFFO2, IFI44, IFNAR1,
IFNGR1, IFNLR1, IFT172, IFT20, IFT22, IFT27, IFT38, IFT43, IFT46, IFT52, IFT56, IFT57, IFT70A, IFT80, IFT88, IGDCC4, IGF1R, IGF2BP2, IGFBPL1, IGHE, IGHV2-70, IGSF10, IGSF8, IGSF9B, IKBKG,
IL13RA1, IL15RA, IL17RA, IL17RB, IL17RD, IL17RE, IL1RAP, IL27RA, IL2RB, IL6R, IL7R, IMMP1L, ING1, ING5, INHBA, INIP, INKA1, INO80B, INPP4A, INPP4B, INSC, INSIG2, INSR, INTS10, INTS15,
INTS6, INVS, IP6K2, IP6K3, IPMK, IPO5, IPO8, IPO9, IQCC, IQCH, IQCK, IQGAP1, IQSEC2, IRAK1, IRAK1BP1, IRAK2, IREB2, IRGQ, IRS1, IRX3, ISCA2, ISG20, ISOC2, ISY1, ITFG1,
ITGB1, ITGB2-AS1, ITGB8, ITK, ITM2B, ITPR1, ITPR1-DT, ITPRID2, ITPRIP, ITPRIPL2, ITSN1, ITSN2, IVNS1ABP, IWS1, JADE1, JADE2, JAG1, JAK2, JAK3, JAM3, JKAMP, JMJD6, JMJD8, JPH3, JPT1,
JUND, KALRN, KANSL1, KANSL1-AS1, KANSL2, KANSL3, KAT14, KAT5, KAT6B, KATNIP, KBTBD2, KBTBD4, KBTBD6, KCMF1, KCNA1, KCNC4, KCNH3, KCNH4, KCNMA1, KCNMB3, KCNMB4, KCNQ5, KCTD13, KCTD15, KCTD16,
KCTD2, KCTD5, KCTD7, KDM1A, KDM3A, KDM4B, KDM5A, KDM6B, KHDRBS3, KHNYN, KIAA0232, KIAA0319L, KIAA0586, KIAA1191, KIAA1549, KIAA1549L, KIAA1671, KIAA1755, KIAA2013, KIDINS220, KIF13A, KIF15, KIF16B, KIF1B, KIF1C,
KIF24, KIF2A, KIF3A, KIF3B, KIF6, KIF9, KIFC3, KIN, KIRREL1, KITLG, KIZ, KLC1, KLC2, KLF11, KLF12, KLF13, KLF16, KLF3, KLF5, KLF7, KLF8, KLHDC10, KLHDC2, KLHDC3, KLHDC8B,
KLHL1, KLHL12, KLHL15, KLHL18, KLHL2, KLHL23, KLHL24, KLHL28, KLHL29, KLHL32, KLHL35, KLHL4, KLHL41, KLHL42, KLHL5, KLHL7, KLHL8, KLHL9, KLK12, KMT2A, KMT2D, KMT5A, KMT5B, KNL1, KNOP1,
KNTC1, KPNA1, KPNA2, KPNA3, KPNA4, KPNA6, KPNB1, KRABD4, KRABD5, KRAS, KRCC1, KRI1, KRR1, KRT10, KRT17, KRT18P4, KRT20, KRT222, KRT33A, KRT34, KRT80, KRT81, KRT8P12, KRTAP4-5, KRTAP4-7,
KRTAP9-8, KRTCAP3, KSR2, KYAT3, L3HYPDH, L3MBTL2, LACTB2, LAMA1, LAMA2, LAMA5, LAMB1, LAMB3, LAMP1, LANCL2, LAP3, LAPTM4B, LARGE1, LARGE2, LARP1, LARP1B, LARP4, LARP6, LATS2, LAYN, LCLAT1,
LCOR, LCORL, LCP2, LDB1, LDHB, LDHC, LDLRAD3, LDOC1, LEF1, LEMD2, LEMD3, LEO1, LEPR, LEPROT, LGALS3, LGALS8, LGALSL, LGR4, LHFPL6, LIAT1, LIFR, LIG3, LIMS1, LIMS3, LIN28B,
LIN7B, LIN7C, LIN9, LINC00173, LINC00294, LINC00339, LINC00355, LINC00467, LINC00526, LINC00537, LINC00621, LINC00622, LINC00623, LINC00648, LINC00662, LINC00667, LINC00673, LINC01560, LINC01711, LINC02381, LINS1, LITATS1, LIX1L, LMAN1, LMAN2L,
LMBR1, LMBR1L, LMBRD1, LMBRD2, LMCD1, LMF2, LMO7, LMTK2, LNP1, LNPEP, LNPK, LNX1, LOC100093631, LOC100101267, LOC100127891, LOC100127983, LOC100128252, LOC100128653, LOC100128727, LOC100128737, LOC100128822, LOC100129103, LOC100130476, LOC100130705, LOC100130992,
LOC100131262, LOC100131354, LOC100132999, LOC100133190, LOC100133920, LOC100134822, LOC100272217, LOC100286925, LOC100287572, LOC100287628, LOC100287813, LOC100288432, LOC100288675, LOC100288778, LOC100288781, LOC100288911, LOC100288985, LOC100289436, LOC100289550, LOC100290036, LOC100291393, LOC100291917, LOC100294341, LOC100499489, LOC100505490,
LOC100505497, LOC100505500, LOC100505519, LOC100505592, LOC100505608, LOC100505687, LOC100505712, LOC100505730, LOC100505738, LOC100505794, LOC100505865, LOC100505876, LOC100505937, LOC100505942, LOC100506057, LOC100506082, LOC100506090, LOC100506100, LOC100506190, LOC100506245, LOC100506267, LOC100506295, LOC100506305, LOC100506314, LOC100506365,
LOC100506377, LOC100506418, LOC100506451, LOC100506501, LOC100506563, LOC100506606, LOC100506621, LOC100506668, LOC100506676, LOC100506699, LOC100506728, LOC100506827, LOC100506831, LOC100506834, LOC100506848, LOC100506860, LOC100506942, LOC100507110, LOC100507237, LOC100507263, LOC100507286, LOC100507291, LOC100507328, LOC100507331, LOC100507395,
LOC100507410, LOC100507547, LOC100507600, LOC100507619, LOC100507670, LOC100509091, LOC100509302, LOC100509683, LOC100509703, LOC100510086, LOC100510224, LOC100527964, LOC100652772, LOC100653166, LOC100859930, LOC100996286, LOC100996344, LOC100996388, LOC100996419, LOC100996579, LOC130074, LOC137886, LOC145663, LOC145783, LOC154822,
LOC201617, LOC254896, LOC255130, LOC26010, LOC284014, LOC284600, LOC284801, LOC285095, LOC285359, LOC285835, LOC285902, LOC286059, LOC286109, LOC286272, LOC338620, LOC338758, LOC339047, LOC339229, LOC339260, LOC339803, LOC344595, LOC346887, LOC374443, LOC387647, LOC388344,
LOC388692, LOC389765, LOC389831, LOC399904, LOC400027, LOC400657, LOC402057, LOC439911, LOC439949, LOC440434, LOC440894, LOC440944, LOC440993, LOC441086, LOC441601, LOC441666, LOC442290, LOC541471, LOC541472, LOC550643, LOC63920, LOC642361, LOC642852, LOC643072, LOC643749,
LOC644096, LOC644213, LOC644450, LOC644656, LOC645261, LOC645739, LOC646214, LOC646509, LOC646762, LOC654342, LOC727849, LOC727916, LOC728026, LOC728190, LOC728353, LOC728475, LOC728543, LOC728643, LOC728743, LOC728769, LOC728819, LOC729013, LOC729034, LOC729148, LOC729162,
LOC729680, LOC729970, LOC730101, LOC730107, LOC730631, LOC90499, LOC90784, LOC90834, LOC91548, LOC92482, LOC92973, LOC93622, LOC96610, LONP2, LONRF1, LOX, LPAR3, LPAR5, LPCAT1, LPCAT4, LPGAT1, LPIN1, LRATD1, LRATD2, LRCH1,
LRCH3, LRCH4, LRFN3, LRFN5, LRIG1, LRIG2, LRIG3, LRP2BP, LRP4, LRP6, LRP8, LRPAP1, LRR1, LRRC1, LRRC10B, LRRC15, LRRC17, LRRC20, LRRC3, LRRC37A2, LRRC37B, LRRC41, LRRC47, LRRC49, LRRC4C,
LRRC57, LRRC58, LRRC59, LRRC73, LRRC8B, LRRC8C-DT, LRRC8E, LRRFIP1, LRRFIP2, LRRN1, LSM10, LSM11, LSM14A, LSM14B, LSM2, LSM6, LSM7, LSM8, LSS, LTA4H, LTAP1, LTBP4, LTN1, LTV1, LUC7L,
LUC7L2, LUC7L3, LUZP1, LUZP6, LY6G6C, LY6K, LYN, LYPD1, LYPLA2, LYPLA2P1, LYPLAL1, LYRM2, LYRM7, LZIC, LZTS3, MACC1, MACIR, MACO1, MACROH2A1, MADD, MAEA, MAF, MAFG, MAGEA1, MAGEA2B,
MAGEA3, MAGEA6, MAGED1, MAGED2, MAGED4, MAGEH1, MAGI1, MAGOH, MAGOHB, MAK16, MALAT1, MALSU1, MAML2, MAMLD1, MAN1A1, MAN2A1, MAN2B2, MANBAL, MANEA, MAOA, MAP1B, MAP1LC3B, MAP1LC3C, MAP3K1, MAP3K12,
MAP3K13, MAP3K2, MAP3K20, MAP3K3, MAP3K4, MAP3K6, MAP3K7, MAP3K8, MAP3K9, MAP4, MAP4K4, MAP6D1, MAP9, MAPK1, MAPK14, MAPK15, MAPK1IP1L, MAPK3, MAPK7, MAPK8, MAPK8IP1, MAPKAPK2, MAPKAPK5, MAPKAPK5-AS1, MAPKBP1,
MAPRE3, MARCHF3, MARCHF4, MARCHF5, MARCHF8, MARVELD1, MAST2, MAST4, MASTL, MAT2B, MATCAP1, MATCAP2, MATN3, MATR3, MAU2, MAVS, MAX, MAZ, MB21D2, MBD4, MBD6, MBNL1, MBNL1-AS1, MBNL2, MBOAT2,
MBOAT7, MBTD1, MBTPS2, MCAM, MCC, MCCC1, MCF2L, MCF2L-AS1, MCFD2, MCM4, MCM5, MCM8, MCMBP, MCOLN1, MCPH1, MCRIP1, MCTP1, MCTP2, MCU, MCUR1, MDFIC, MDH2, MDM2, MEAF6, MEAK7

Gene list: rnf2 20805357 u2os osteosarcoma lof human gpl570 gse23035
Study: GSE23035
